Organism: Homo sapiens
Source: Harmonizome dataset LINCS L1000 CMAP CRISPR Knockout Consensus Signatures
Set type: gene perturbation
Association: gene-gene associations by differential expression of gene A following perturbation of gene B
Measurement: gene expression by L1000 assay

Increased expression (250):
XIC, FRS2, MLF1, FAR2, CD52, BGN, PROM1, CRISPLD2, S100A9, LTF, CTSZ, SLC1A1, ABHD6, CPT1A, ZNF423, KRT19, SMC1A, F13A1, S100A12, LCN2, FBLN5, INHBA, ERG, AEBP1, RAMP1,
MAP7, DEFA4, NBPF10, ELN, NFATC3, DDAH1, OLFM4, TCN1, NUTF2, CLEC11A, WT1, MPO, XPNPEP1, S100A8, ADD3, FTH1, G0S2, PUF60, S100P, ALOX5AP, KLF6, CAMP, TTC39A, DLD, HMOX1,
STXBP2, COG2, GPSM2, CDC42, ACOT9, METRN, SCAMP1, RRM2, LYZ, FAM107A, TSPYL5, C5AR1, F2RL1, GAB2, GNA11, ARG1, ACP5, IL13RA2, MCOLN1, COL6A1, AREG, PXDN, IGLL1, YEATS4, DYRK2,
PDP1, HSPA2, YWHAB, EEF1A2, PRSS3, PTGS2, THBS4, MFAP3L, RGCC, KAZN, RAPSN, PTGDS, MAFB, DAZAP2, WWP2, LAPTM5, ZFPM2, RHOB, TNFAIP3, PITX3, MFAP4, TUBA1A, CEACAM6, WLS, CLC,
PLBD1, SLC7A7, PLEKHM1, PLIN3, CEACAM8, MDM2, SLC25A14, GPNMB, HNRNPA0, JUND, RNASE1, ESRP1, PRUNE2, ATP5ME, MNT, AQP9, EHF, RFTN1, SPON2, SLC35E3, ABHD4, PDE2A, QPRT, SKAP2, MMP8,
GAS6, RNF144A, GATAD2A, HNRNPH2, RNPS1, TAF15, NUSAP1, C3AR1, CILP, FAM171A1, CD9, MEF2C, TEX10, RAD23B, FXYD6, SLC12A7, SRPX, LRRFIP1, KLHL21, ZFP36L1, ZSCAN18, TMSB15A, MICAL2, TYRP1, COL6A2,
ANPEP, ATP6V0D1, AZIN1, RAPGEF5, BAX, CCL14, TYROBP, MICB, TUBB4B, KLF7, VNN1, MARCKSL1, MYL1, ETFB, APOD, GNA13, MMP9, CRIP1, PIK3R1, ELANE, DNTT, HIPK3, GNAQ, NINJ2, PLIN2,
GPM6B, NSD2, THBD, FKBP5, HLX, AP2A2, ADGRG2, UGDH, ITGA6, FNBP1, TNS1, CXCL1, FGFR3, MGAM, BEX4, RFWD3, INAVA, PRG2, PTBP3, PMM2, HECA, EGR2, PDLIM3, CLEC7A, CXCL8,
EXOC5, TAF9B, BRD4, TCP1, ZBTB18, GRB14, SH3BGRL3, SCNN1A, DPYSL2, CD93, OLFML2B, SFRP4, TUBB2A, MCM6, BIN1, DAB2, PRTN3, RGL1, ANXA3, TUBA3D, MYB, BMP2K, PODXL, REEP1, SLC18A1,
PGLYRP1, CCN2, RCAN1, CCDC69, RHOF, RFC5, MN1, CRK, F2R, MAP3K1, INTS3, SLC43A3, IMMT, FPR1, GPR137B, FBXO21, RIN3, MMP3, ADAT1, GUCY1A1, GREM1, CYP4F3, CAPN3, PIP, CD14

Decreased expression (250):
RPS4Y1 EIF1AY KDM5D PLOD2 DDX3Y LMO3 DNAJA3 KRT6A MT1G KANK1 COQ8A MT1E VLDLR TNFSF10 GSAP ITGA3 SLC16A4 CREB3L2 CXCL9 NT5DC2 IDO1 CXCL10 GSTT1 MT1H CCND2
TRIM22 GTPBP8 RNF128 MSANTD2 CRYBG1 TNFRSF17 VSNL1 FNDC3B EFEMP1 PDGFC KCNN4 PITX1 SPOCK1 POSTN MPZL2 USP9Y WNT5A ZBTB38 KAT2B CNPY2 MT1HL1 BST2 GPATCH8 MDFIC VWA8
SNHG14 DMD ALDH3A2 SERPINI1 DPYD ID1 E2F2 MCTP1 SFRP1 CMAHP CXCL11 AIM2 CNR1 JCHAIN LGR5 TOX3 CDCA4 AUH KLHL3 KCNJ16 BASP1 MED13 ABLIM1 SLC4A4 ADPGK
NME4 CHST2 P4HB CELSR1 HNMT HS3ST3A1 COL5A2 MT2A GRIA2 TG PCMTD2 PIH1D1 PNISR AKT1 CA9 PLA2G4A IGFBP5 OSBPL10 DPP4 CST1 KRT13 COPS2 SHC1 ASXL2 CD40
OBSL1 ABCB6 GBP2 TNFRSF12A FKBP4 UFM1 HK2 SNX5 CTSC NOAZFP TXNDC15 SMYD2 NKX2-1 PIN1 PRP4K GBP1 TSHR KRT81 NMB PSMA2 PLS3 HELZ LUC7L3 ELP1 PGAM1
NELL2 ARNT2 ITGB7 CRHBP NPTN RPL10 SSR4 KCNAB1 RHOBTB3 RWDD1 PFKP SKIC3 STC1 ADAM9 MSMB LYN IKBKE EMP3 BEX1 TENT5A CD46 FOXN3 WEE1 TGFBI LEPROT
USP32P2 TMEM43 TCEA1 LYPLA1 LRP8 HILPDA PGRMC2 PTPRZ1 CADM1 IARS2 KRT6B MNAT1 DUOX2 ELF5 MATN2 PPA1 ERMP1 TSPAN12 WASHC4 DEPTOR CITED1 CLNS1A ODAM SLC2A5 ADIPOQ
SPTSSA SALL1 ITGA7 PSG4 ZFAND6 DUSP5 PSCA FKBP11 RANBP1 EPHA2 FBL NPR3 CLTB SLC2A10 SLC39A14 CDHR1 TMEM126B CTNNAL1 MTCL1 ZBTB20 RSRP1 COG7 SIX2 ATP6V0E1 SCPEP1
DDX11 NOC3L PBX3 ZNF512B ADGRL2 TMX1 COL4A6 DDR2 PTPRG NES PSMD10 AQP5 ALG8 TOR1AIP1 PPP1CC MBIP FLOT1 PGC MRPL40 SKIC8 ZMYM3 PLAG1 APLP2 SEC24A AKR1B10
CENPE IRF1 COL4A5 ENO2 NVL ACTG2 SOX11 HMG20B AASS SUCLA2 CLIC3 FGF13 AGTR1 HACD2 COMT CDKN2A SLC26A4 SORBS1 SMARCA1 AKAP1 PTPRN2 IDH1 BAG1 CRLF1 TMEM243

Set: NDUFV2
NADH dehydrogenase (ubiquinone) flavoprotein 2, 24kDa. The NADH-ubiquinone oxidoreductase complex (complex I) of the mitochondrial respiratory chain catalyzes the transfer of electrons from NADH to ubiquinone, and consists of at least 43 subunits. The complex is located in the inner mitochondrial membrane. This gene encodes the 24 kDa subunit of complex I, and is involved in electron transfer. Mutations in this gene are implicated in Parkinson's disease, bipolar disorder, schizophrenia, and have been found in one case of early onset hypertrophic cardiomyopathy and encephalopathy. A non-transcribed pseudogene of this locus is found on chromosome 19. [provided by RefSeq, Oct 2009] (NCBI Entrez Gene Database, 4729)
Link: https://ncbi.nlm.nih.gov/gene/4729
